Organism: Homo sapiens
Source: Enrichr library LINCS L1000 Chem Pert
Set type: genes differentially expressed after treatment with a drug or compound
Resource: https://clue.io/

Up-regulated or higher (122):
ABR ADH5 AK2 ALG12 AOX1 AP2S1 APEH APOE ARFGAP1 ARHGAP33 ASRGL1 BATF BBX BSPRY C11orf71 C1orf116 C3AR1 C5 C6orf62 CACNG5 CALCRL CBLL1 CCDC59 CCKBR CCND1
CCND2 CCR9 CD44 CD93 CEP104 CLIP1 COLEC12 COX16 CRCP DCTN5 DICER1 DSG2 ELAC2 EN1 EPS8 ERG ETV2 FN1 FOXC2 FUBP1 GPR22 GTF2E2 HEMK1 HERC6 HNF4G
HOMER2 HSP90B1 HSPA1L IFI44L IFNGR1 IGHM IL27RA INKA2 IQCH IRS4 ITGA2B ITGB3 ITPK1 ITPR1 KAT7 KHDRBS3 LAMA1 LAP3 LOC100507009 MAU2 MBNL1 MELK MNAT1 MSX1 NABP2
NPBWR2 NPEPL1 NPHS1 NPHS2 NR0B1 NR0B2 NREP NRIP2 NRIP3 OR10H2 PAGR1 PARD3 PHGDH PKLR PLCB3 PMP22 PPAN PPP1R14B PPP2R2D PRCP PRY PTK2B PTPRC RAD50 RASL12
REEP4 REEP5 REG1CP RPA1 RREB1 SLC27A3 SPPL2B SZRD1 TADA3 TAF1A TGFB2 TOR3A TOX4 UBE2C UBQLN2 VWA7 XK ZFAND5 ZKSCAN5 ZNF10 ZNF512B ZNF586

Down-regulated or lower (77):
- CCN2 (cellular communication network factor 2)
- KBTBD2 (kelch repeat and BTB domain containing 2)
- LIMK2 (LIM domain kinase 2)
- FCGBP (Fc gamma binding protein)
- ELK4 (ETS transcription factor ELK4)
- EBP (EBP cholestenol delta-isomerase)
- CTAG2 (cancer/testis antigen 2)
- DPM3 (dolichyl-phosphate mannosyltransferase subunit 3, regulatory)
- FXYD6 (FXYD domain containing ion transport regulator 6)
- DPP3 (dipeptidyl peptidase 3)
- PPP1R17 (protein phosphatase 1 regulatory subunit 17)
- EGFR (epidermal growth factor receptor)
- CLDN7 (claudin 7)
- HSP90AB1 (heat shock protein 90 alpha family class B member 1)
- CAPRIN2 (caprin family member 2)
- NOC2L (NOC2 like nucleolar associated transcriptional repressor)
- DCAF8 (DDB1 and CUL4 associated factor 8)
- CSNK2A1 (casein kinase 2 alpha 1)
- FBXW10B (F-box and WD repeat domain containing 10B)
- SESN1 (sestrin 1)
- CCDC33 (coiled-coil domain containing 33)
- LPGAT1 (lysophosphatidylglycerol acyltransferase 1)
- CDC34 (cell division cycle 34, ubiquitin conjugating enzyme)
- EYA2 (EYA transcriptional coactivator and phosphatase 2)
- ALDH7A1 (aldehyde dehydrogenase 7 family member A1)
- ADAM22 (ADAM metallopeptidase domain 22)
- LMF2 (lipase maturation factor 2)
- APC2 (APC regulator of Wnt signaling pathway 2)
- POP4 (POP4 ribonuclease P/MRP subunit)
- KCND3 (potassium voltage-gated channel subfamily D member 3)
- INPP1 (inositol polyphosphate-1-phosphatase)
- AP1M2 (adaptor related protein complex 1 subunit mu 2)
- GRB10 (growth factor receptor bound protein 10)
- FOXF1 (forkhead box F1)
- STAT3 (signal transducer and activator of transcription 3)
- USP6NL (USP6 N-terminal like)
- RPAP1 (RNA polymerase II associated protein 1)
- LSR (lipolysis stimulated lipoprotein receptor)
- PLK1 (polo like kinase 1)
- CXCL12 (C-X-C motif chemokine ligand 12)
- ATP2C1 (ATPase secretory pathway Ca2+ transporting 1)
- AGK (acylglycerol kinase)
- CBS (cystathionine beta-synthase)
- FKBP4 (FKBP prolyl isomerase 4)
- METTL4 (methyltransferase 4, N6-adenosine)
- EVC (EvC ciliary complex subunit 1)
- CASKIN2 (CASK interacting protein 2)
- DNAJC2 (DnaJ heat shock protein family (Hsp40) member C2)
- BAHD1 (bromo adjacent homology domain containing 1)
- HAND2 (heart and neural crest derivatives expressed 2)
- COPB2 (coat protein complex I subunit beta 2)
- HSD17B12 (hydroxysteroid 17-beta dehydrogenase 12)
- CREB3L1 (cAMP responsive element binding protein 3 like 1)
- DSP (desmoplakin)
- KRIT1 (KRIT1 ankyrin repeat containing)
- DYRK1B (dual specificity tyrosine phosphorylation regulated kinase 1B)
- FFAR2 (free fatty acid receptor 2)
- MAPKAPK2 (MAPK activated protein kinase 2)
- ATG9A (autophagy related 9A)
- MVB12B (multivesicular body subunit 12B)
- EFCAB14 (EF-hand calcium binding domain 14)
- CASP10 (caspase 10)
- BNIP3L (BCL2 interacting protein 3 like)
- DDX3X (DEAD-box helicase 3 X-linked)
- ALCAM (activated leukocyte cell adhesion molecule)
- LOC100170939
- TMEM109 (transmembrane protein 109)
- MTERF3 (mitochondrial transcription termination factor 3)
- ADRA2A (adrenoceptor alpha 2A)
- PGRMC1 (progesterone receptor membrane component 1)
- ARL1 (ARF like GTPase 1)
- RAG2 (recombination activating 2)
- ABCG1 (ATP binding cassette subfamily G member 1)
- HS3ST1 (heparan sulfate-glucosamine 3-sulfotransferase 1)
- CSPG4 (chondroitin sulfate proteoglycan 4)
- CROCCP2 (CROCC pseudogene 2)
- ASAP3 (ArfGAP with SH3 domain, ankyrin repeat and PH domain 3)

Set: CPC012 A375 6H-BRD-A43155244-10.0
